Organism: Mus musculus (genes given as human orthologs)
Source: Harmonizome dataset RummaGEO Gene Perturbation Signatures
Set type: gene perturbation
Association: gene-gene perturbation associations by differential expression of genes across RNA-seq samples from NCBI GEO
Measurement: gene expression by RNA-seq

Increased expression (1016):
AAGAB, ABCA9, ABCB1, ABCC1, ABCC3, ABCD1, ABHD12, ABI1, ABL2, ACBD3, ACOT9, ACOX3, ACP2, ACTB, ACTG1, ACTR2, ACTR3, ADAM17, ADAM28, ADAMTS13, ADAP2, ADCY7, ADGRE1, ADGRE5, ADTRP,
AFF1, AKNA, ALAS1, ALB, AMPD1, ANG, ANKRD13A, ANKRD44, ANXA3, ANXA5, ANXA7, APBB1IP, APOBEC1, APOBEC3H, ARAP1, ARAP3, ARF1, ARF6, ARHGAP18, ARHGAP27, ARHGAP30, ARHGAP4, ARHGAP45, ARHGAP9, ARHGDIA,
ARHGEF1, ARHGEF6, ARID3A, ARID3B, ARL4C, ARL5B, ARL5C, ARPC1B, ARPC2, ARPC4, ARPC5, ARRB2, ASB10, ASB2, ASGR2, ASPH, ATF3, ATF4, ATF6, ATG2A, ATP1B4, ATP2B1, ATP6V0C, ATP6V1B2, ATP6V1C1,
ATP6V1G1, ATP8A2, ATXN7L1, AUP1, AZIN1, B2M, B4GALT1, BAG3, BAIAP2L1, BASP1, BAZ1A, BCL10, BCL2L1, BCL2L11, BCL6, BCOR, BID, BIN1, BIRC2, BLNK, BLTP3A, BLVRB, BMP2K, BRD2, BRD4,
BRI3, BRK1, BRPF1, BTG1, BTG2, C1orf162, C1orf54, C1QA, C1QB, C1QC, C3AR1, C5AR2, C9orf72, CACUL1, CAMK1D, CAP1, CAPZA1, CAPZA2, CAPZB, CARD19, CASP8, CAST, CASZ1, CBL, CCDC169,
CCDC200, CCDC50, CCDC86, CCDC93, CCL2, CCL5, CCNL1, CCRL2, CD14, CD164, CD274, CD33, CD34, CD37, CD40, CD53, CD63, CD68, CD74, CD80, CD83, CD84, CD86, CD9, CD93,
CDC37, CDC42, CDC42EP2, CDK12, CDK6, CDKN1A, CDS1, CEBPA, CERK, CFAP45, CFH, CFLAR, CGAS, CH25H, CHD1, CHD2, CHD4, CHN2, CIROZ, CITED2, CLEC5A, CLIC1, CLIC4, CLINT1, CLIP2,
CLN5, CLN8, CLTA, CLTC, CMKLR1, CMTM3, CMTM6, CMYA5, CNDP2, CNOT1, COL27A1, COPS4, CORO1A, CORO1B, COTL1, COX14, CPD, CRAT, CREG1, CRK, CRLF3, CRYBG3, CSF1, CSF1R, CSF2RB,
CSRNP1, CSTB, CTSA, CTSB, CTSD, CTSH, CTSL, CTSS, CTSZ, CUX1, CX3CR1, CXCR5, CYFIP1, CYP4V2, CYRIA, CYRIB, CYSLTR1, CYTH4, DAB2, DAGLB, DAPP1, DCLRE1C, DDX21, DDX39A, DDX3X,
DDX5, DDX6, DENND4A, DENND4B, DEPP1, DERL1, DGKD, DIAPH2, DIP2B, DNAAF3, DNAJC7, DNASE2, DNM2, DNMT3A, DOCK2, DOCK8, DONSON, DOT1L, DTNBP1, DTX4, DUSP1, DUSP3, DUSP5, DYRK2, EAF1,
EBI3, EDEM1, EEA1, EEF1A1, EEIG2, EFHD2, EGR2, EGR3, EHBP1L1, EHD1, EHD4, EID3, EIF3A, EIF4A1, EIF4G2, EIF4H, EIF5, EIF6, ELF1, ELK3, ELL2, ELMO1, EMP3, ENTPD1, EPB41L2,
EPSTI1, ESPL1, ETF1, ETS2, ETV3, EVI2A, EVI2B, EYA4, F11R, FAM107B, FAM13B, FAM91A1, FAS, FBRS, FBXO40, FBXW11, FCGRT, FCRL2, FERMT3, FES, FEZ2, FGD2, FGD3, FGR, FHL3,
FHOD1, FILIP1L, FKBP15, FLCN, FLI1, FLII, FLNB, FMNL1, FMNL3, FNBP1, FNIP2, FOXN3, FOXP4, FRMD4A, FRMD4B, FRRS1, FSCN1, FTH1, FTL, FURIN, FUS, FYB1, G3BP1, GAB2, GABARAP,
GABPB1, GADD45B, GALNT12, GBA1, GCNT1, GDI2, GFM2, GGNBP2, GGTA1, GHITM, GIMAP1, GIT2, GMIP, GMNN, GNA12, GNA13, GNA14, GNAI2, GNAI3, GNG10, GNL3, GNS, GOLM1, GOSR2, GPR132,
GPR137B, GPR31, GPR34, GPR35, GPX1, GRAMD1A, GRN, GSE1, GTF2A1, GTPBP4, GUSB, GZMA, H1-2, H3-3B, HAVCR2, HCLS1, HDLBP, HEATR5A, HEBP1, HERPUD1, HEXB, HFE, HILPDA, HIVEP1, HIVEP3,
HLA-DMB, HLA-DQA1, HMGA1, HNRNPF, HNRNPUL1, HP, HPS3, HS6ST1, HSPA5, HVCN1, ICAM1, ICOSLG, ID2, IER3, IER5, IFI30, IFI35, IFIH1, IFNAR1, IFNAR2, IFNGR1, IFNGR2, IFRD1, IGF2BP2, IGFBP4,
IKZF1, IL10RA, IL10RB, IL12B, IL17RA, IL1A, IL1B, IL21R, IL4R, IL6R, IL6ST, ING5, INPP4B, INPP5D, IPO7, IQGAP1, IRAK2, IRF5, IRF7, IRF8, ITGA5, ITGA6, ITGB5, ITM2B, ITPKB,
ITPRIPL2, IVNS1ABP, JAK1, JAK2, JMJD1C, JUNB, JUP, KANSL1, KATNA1, KCNJ2, KCNK13, KCNK6, KCTD12, KDM2A, KDM6B, KLF10, KLF3, KLHL6, KLK8, KMT2D, KRCC1, LACC1, LAG3, LAMP1, LAMP2,
LAPTM5, LASP1, LAT2, LBX1, LCN2, LCP1, LCP2, LFNG, LGALS3BP, LGALS8, LGMN, LIMD2, LIPH, LITAF, LMO2, LONRF3, LPCAT2, LPIN2, LRCH4, LRRC25, LRRC3, LRRC8D, LRRFIP1, LRRK1, LY6E,
LY86, LYL1, LYN, LYSET, M1AP, M6PR, MACF1, MADCAM1, MAFB, MALT1, MAML1, MAN1A1, MAN2B1, MAN2B2, MAP2K3, MAP3K11, MAP3K8, MAP7D1, MAPK14, MAPK1IP1L, MAPK3, MAPK6, MAPKAPK2, MARCKSL1, MAT2A,
MBNL1, MCL1, MDFIC, MED11, MEF2A, MEF2C, MEF2D, MERTK, MEX3C, MFNG, MFSD12, MGAT4A, MICAL1, MIDEAS, MIF4GD, MILR1, MKNK1, MKNK2, MLXIPL, MMP12, MOB1A, MOB3C, MOGS, MRC1, MRPS18B,
MSN, MTA2, MTCL2, MTDH, MTHFD2, MTHFS, MTMR12, MTMR14, MVP, MYH9, MYLIP, MYO1B, MYO1C, MYO1E, MYO1F, MYO1G, MYO1H, MYO9B, N4BP1, NAB2, NABP1, NADK, NAGLU, NCF1, NCF2,
NCKAP1L, NCKAP5L, NCOA3, NDEL1, NDST2, NECAP2, NEK6, NEK7, NES, NEURL3, NFAM1, NFE2L2, NFKB1, NFKBIA, NFKBIB, NFKBID, NFKBIE, NFKBIZ, NFYA, NHLRC3, NIBAN1, NINJ1, NKG7, NLRP3, NOD1,
NOTCH2, NPC2, NPL, NRBF2, NRP1, NRP2, NUAK1, NUMB, NUP98, NXF1, OCLN, OLFML3, OPHN1, ORAI2, OTUD1, OTULINL, P2RX4, P2RY12, P2RY13, P2RY2, P2RY6, PABPC1, PACC1, PACSIN2, PADI2,
PAK2, PALD1, PARP14, PARP3, PARVG, PATL1, PBDC1, PBXIP1, PCF11, PCNA, PCTP, PCYT1A, PDCD6IP, PDE3B, PDGFA, PDGFB, PEAK1, PFKFB3, PFN1, PGD, PGS1, PHYHD1, PICALM, PIEZO1, PIK3AP1,
PIK3CB, PIK3CD, PIK3CG, PIK3R1, PIK3R5, PIM1, PIP4K2A, PKNOX1, PLA2G15, PLA2G4A, PLAGL2, PLBD2, PLCG2, PLCL2, PLEK, PLEKHG2, PLEKHO1, PLEKHO2, PLIN2, PLXDC1, PLXDC2, PLXNA4, PLXNB2, PMEPA1, PMP22,
PNP, PNPLA7, POLR1A, POM121C, POU2F2, PPM1N, PPP1R10, PPP1R15A, PPP1R18, PPP2CA, PPP4R2, PPP6R1, PPRC1, PRCP, PRKAB2, PRKCD, PRKCH, PROS1, PRPS1L1, PSAP, PSD4, PTBP1, PTBP3, PTCHD1, PTGER4,
PTGS1, PTGS2, PTP4A2, PTP4A3, PTPN18, PTPN6, PTPRC, PTPRJ, PTPRO, PTTG1, PXN, PYGL, RAB11FIP1, RAB11FIP5, RAB1A, RAB7A, RAB8B, RABEPK, RABGEF1, RAC1, RALB, RAP1B, RAP1GDS1, RAPGEF5, RASA4,
RASAL3, RASGEF1B, RASGRP3, RASSF4, RBBP6, RBM3, RBM47, RBPJ, RCBTB2, RCSD1, REL, RELA, RELB, RETREG1, RETSAT, RFTN1, RGL1, RGS10, RGS2, RHBDF2, RHOB, RHOBTB1, RHOG, RILPL2, RIN2,
RLIM, RNASE4, RNASEL, RNF111, RNF114, RNF19B, RNF2, RNF213, RPL10, RPL10A, RPL17, RPL18, RPL18A, RPL19, RPL21, RPL23, RPL23A, RPL27A, RPL3, RPL30, RPL32, RPL35A, RPL37A, RPL39, RPL9,
RPLP2, RPS10, RPS11, RPS13, RPS15A, RPS16, RPS20, RPS23, RPS24, RPS27A, RPS28, RPS29, RPS3, RPS4X, RPS6, RPS6KA1, RPS9, RRAGC, RRBP1, RREB1, RTN4RL1, RUNX1, RUNX3, SALL1, SBNO2,
SCARB2, SCPEP1, SDC4, SDCBP, SEC31A, SELENOP, SELPLG, SEMA4D, SERINC3, SERP1, SERTAD1, SF1, SFPQ, SFT2D1, SFT2D2, SGPL1, SH2B2, SH2B3, SH3BGRL3, SH3BP1, SH3BP2, SH3GLB1, SH3PXD2A, SHC1, SIRPA,
SKI, SKIL, SLAMF7, SLC10A3, SLC11A2, SLC15A4, SLC16A10, SLC16A6, SLC25A25, SLC25A5, SLC26A1, SLC29A3, SLC2A5, SLC31A2, SLC35F6, SLC38A1, SLC38A12, SLC3A2, SLC40A1, SLC4A7, SLC61A1, SLC6A6, SLC7A7, SLC7A8, SLC8B1,
SLC9A9, SLCO2B1, SLMAP, SMAD3, SMAD7, SMAP2, SMCR8, SMG1, SMIM3, SNX18, SNX20, SNX29, SNX5, SNX8, SON, SOWAHC, SOX15, SPATA13, SPECC1L, SPI1, SPPL2A, SQSTM1, SRGAP2, SRRM1, SRSF2,
SRSF3, SRSF5, SSH2, ST3GAL1, ST3GAL5, ST3GAL6, STAB1, STARD8, STAT5A, STAT6, STING1, STK10, STK24, STK40, STON2, STX11, STX7, STXBP3, SUN2, SUSD6, SWAP70, SYK, SYNGR2, TAB2, TACC1,
TAGAP, TAGLN2, TANC2, TATDN2, TBC1D1, TBC1D10A, TBC1D2B, TBPL1, TBXAS1, TCIRG1, TCN2, TENT5C, TFE3, TFEC, TFPI, TGFB1, TGFBI, TGFBR1, TGFBR2, TGIF1, TGM1, TGM2, THEMIS2, TICAM1, TICAM2,
TIRAP, TLN1, TLR2, TLR4, TLR7, TLR9, TM6SF1, TMCC3, TMEM119, TMEM120A, TMEM123, TMEM132A, TMEM179B, TMOD3, TMSB4X, TNF, TNFAIP2, TNFAIP3, TNFRSF11A, TNFRSF1A, TNFSF4, TNIP1, TNIP2, TOB2, TOR1AIP1,
TOX4, TP53, TPCN1, TPD52, TPM3, TPM4, TPP1, TPP2, TRAF2, TRAF3, TRAF5, TREM2, TREX1, TRIM36, TRIM47, TRIM8, TRPM4, TRPT1, TRPV2, TSLP, TSPAN14, TSPAN18, TSPAN33, TTC7A, TUBA1B,
TUBA1C, TUT7, TXNIP, TXNRD1, TYK2, TYROBP, UAP1L1, UBA7, UBASH3B, UBE2D3, UBE2F, UBE2H, UBE2I, UBE2J1, UCP2, UNC13D, UNC93B1, USP16, USP25, USP6NL, USP8, UTF1, VAMP3, VAMP8, VASP,
VAV1, VCAM1, VMP1, VPS18, VPS37B, VPS37C, VRK1, VSIR, WAS, WASF2, WDR26, WDR81, WNK1, YWHAH, YWHAZ, ZBTB46, ZBTB7A, ZC3H12A, ZC3H12C, ZC3H7A, ZC3HAV1, ZEB2, ZFAND5, ZFHX3, ZFP36,
ZFP36L1, ZMYND15, ZNF217, ZNF221, ZNF263, ZNF384, ZNF385A, ZNF516, ZNF622, ZNF703, ZNF710, ZNFX1, ZNRF2, ZSWIM4, ZSWIM6, ZYX

Decreased expression (1057):
AAK1, ABHD2, ABI2, ABTB2, ACAP3, ACKR3, ACO2, ACOT12, ACOX1, ACSL3, ACSL6, ADAM12, ADAM22, ADAM23, ADAMTSL3, ADARB2, ADCY5, ADCY6, ADCYAP1R1, ADD2, ADGRB1, ADGRB2, ADGRB3, ADGRL1, ADGRL3,
ADGRV1, ADORA1, AFAP1L2, AFDN, AFF2, AGAP1, AGAP2, AGGF1, AGPAT5, AGRN, AGTPBP1, AHDC1, AHI1, AK3, AK4, AK5, AKAP19, AKAP6, AKT3, AKTIP, ALCAM, ALDH1L2, ALG2, AMPD3, AMPH,
ANAPC2, ANK2, ANK3, ANKFN1, ANKRD28, ANKRD34B, ANKS1B, ANO2, AP3B2, APLP1, APLP2, AQP4, ARHGAP20, ARHGAP21, ARHGAP31, ARHGAP33, ARHGAP35, ARHGAP44, ARHGEF19, ARHGEF26, ARHGEF28, ARHGEF4, ARHGEF9, ARK2C, ARL2BP,
ARL4A, ARMCX4, ARMH4, ARNT2, ARPP21, ASAP2, ASIC1, ASIC4, ASNS, ASPDH, ASRGL1, ASTN1, ASTN2, ATAT1, ATCAY, ATG9A, ATOSA, ATP1A3, ATP1B1, ATP1B2, ATP6V0E2, ATP7B, ATRN, ATRNL1, AUTS2,
B3GAT1, B3GAT2, BAALC, BCAN, BCAS1, BCL2L2, BCR, BDKRB2, BEX2, BHLHE22, BICD1, BMP7, BOC, BPGM, BRD8, BRINP1, BRINP3, BTBD3, BTBD8, BTRC, C14orf132, C1orf21, C1QL1, C1QTNF4, C2CD5,
C2orf69, C3orf80, CA8, CACNA1C, CACNA1E, CACNA2D1, CACNA2D3, CACNG4, CACNG5, CACNG7, CADM2, CADM3, CADPS, CALCRL, CALM1, CAMK2G, CAMTA1, CARMIL3, CASK, CASKIN1, CASKIN2, CAV1, CAVIN4, CBARP, CBX5,
CC2D2A, CCSER2, CDC37L1, CDC42BPA, CDC42EP5, CDH10, CDH13, CDH18, CDH19, CDH2, CDH24, CDIPT, CDK5R2, CDK5RAP2, CDKL5, CDKN1B, CDO1, CDS2, CELSR2, CEND1, CEP97, CERCAM, CFAP46, CFAP47, CHADL,
CHD5, CHGB, CHRD, CHRNA4, CHST10, CHST11, CHST5, CILK1, CIMAP1D, CIPC, CKB, CLASP1, CLASP2, CLCN6, CLDN12, CLIP3, CLPB, CLSTN1, CLSTN3, CLU, CLXN, CMTM4, CNKSR2, CNN3, CNTFR,
CNTN1, COBL, COBLL1, COL11A2, CPE, CPLX2, CPNE2, CPT1C, CREBL2, CREBRF, CREG2, CSMD1, CSMD2, CSPG5, CSRNP3, CTDSP2, CTDSPL, CTHRC1, CTIF, CTNNA2, CTNND2, CTTNBP2, CTXN1, CUEDC1, CXADR,
CYFIP2, CYP7B1, DAB2IP, DAG1, DBI, DCC, DCLK1, DCLK2, DDAH1, DDHD1, DENND11, DGKB, DHCR24, DIO2, DIPK1C, DISP2, DISP3, DIXDC1, DLGAP1, DMD, DMRTA1, DMWD, DNAAF9, DNAL1, DNER,
DNM3, DOCK3, DOCK9, DOK6, DPP6, DPY19L3, DPYSL3, DSCAM, DSCAML1, DTNA, DTX1, DUSP26, DZANK1, EDA2R, EDIL3, EDNRB, EEF1A2, EEIG1, EFR3B, EHD3, EIF5A2, ELAVL3, ELFN1, ELFN2, ELOVL5,
ELOVL6, EMC10, EMID1, EML2, EMP2, ENAH, ENHO, ENPP2, ENPP5, ENTPD5, ENTREP1, EOGT, EPAS1, EPDR1, EPHA4, EPHA5, EPM2AIP1, EPN2, ERBB4, ERG28, EVI5L, FADS1, FADS2, FADS6, FAM110B,
FAM124A, FAM131B, FAM13C, FAM171B, FAM174B, FAM184A, FAM81A, FASN, FAT1, FAT4, FBLN7, FBN2, FBXL16, FBXO21, FBXO3, FBXO7, FBXO8, FERMT2, FEZ1, FGF1, FGF11, FGF12, FGFR1, FHL1, FHL2,
FIP1L1, FJX1, FKTN, FLOT2, FLRT1, FLRT3, FMN2, FMNL2, FNDC1, FNDC4, FOXG1, FRY, FSD1, FTO, FXYD6, FYN, FZD3, FZD9, GABBR1, GABRB3, GAL3ST1, GALNT16, GAS1, GCLM, GDAP1,
GDPD5, GFOD1, GFPT2, GFRA1, GFRA2, GJB1, GJC3, GLDC, GLG1, GLRB, GM2A, GNA11, GNAI1, GNAL, GNAO1, GNAZ, GNB4, GNG3, GNG4, GNG8, GNPTAB, GOLIM4, GOLM2, GPD2, GPLD1,
GPM6A, GPM6B, GPR137C, GPR149, GPR161, GPR173, GPR37L1, GPRASP1, GPRASP3, GPSM2, GPT2, GPX7, GRAMD1B, GRB14, GRIA1, GRIA2, GRIA3, GRIA4, GRID1, GRID2, GRID2IP, GRIK1, GRIK3, GRIK5, GRIN3A,
GRK5, GRM3, GRM7, GSG1L, GSN, GTF3C1, GUCY1A1, GUCY1B1, GUCY2F, GYG1, HDHD5, HECTD4, HEPACAM, HEY1, HFM1, HID1, HIP1, HMGCS1, HOMER2, HOOK1, HRH1, HS2ST1, HSF2, HSPA4L, HSPG2,
HTRA3, HUNK, ID4, IDI1, IFT57, IFTAP, IGDCC4, IGFBP3, IGSF1, IGSF10, IGSF21, IGSF9B, IKZF4, IL1RAP, INAVA, INHBB, INPP5F, IRAK1BP1, IRX1, ITGA8, ITGB8, JAKMIP2, JAM2, JAM3, JMY,
JPH3, KALRN, KAT6B, KATNAL1, KAZN, KBTBD11, KCNA1, KCNA2, KCNA6, KCNB1, KCND2, KCNH8, KCNIP3, KCNJ10, KCNJ16, KCNK1, KCNK3, KCNMA1, KCNMB4, KCNQ2, KCNQ5, KCTD1, KCTD15, KDM4C, KIAA1549,
KIAA1958, KIDINS220, KIF1A, KIF1B, KIF26B, KIF3A, KIF3C, KIF5A, KIF5C, KIFBP, KLHDC10, KLHDC2, KLHL13, KLHL26, KLHL32, KLHL42, KLHL5, KY, LAD1, LAMA4, LAMC1, LAPTM4B, LBH, LGALSL, LHFPL3,
LIMCH1, LIMK2, LIMS2, LINGO1, LINGO2, LMO3, LMTK2, LNX1, LOC728392, LORICRIN, LRP11, LRP1B, LRP4, LRRC4, LRRC4B, LRRC4C, LRRC7, LRRC8B, LRRN1, LRRN3, LRRTM1, LRRTM2, LRRTM3, LRRTM4, LRTM2,
LSAMP, LTBP1, LTBP3, LTBP4, LURAP1L, LUZP2, LYNX1, LZTFL1, MACO1, MACROD2, MAGED1, MAGEE1, MAGEH1, MANEAL, MAP1A, MAP1B, MAP2, MAPK10, MAPK9, MAPT, MASP1, MAST1, MATCAP2, MATN1, MATN4,
MB21D2, MBOAT2, MCF2L, ME1, ME3, MECP2, MED9, MEGF10, MEGF11, MEIS2, MEST, METRN, METTL26, MFAP2, MFF, MFSD2A, MFSD6, MGAT5B, MICU3, MINAR2, MLC1, MMD2, MMGT1, MMP15, MMP16,
MMP2, MMP24, MORN4, MPP2, MPZL1, MRAS, MSANTD3, MTHFD1L, MTSS2, MXD4, MYO10, MYO16, MYO5A, MYO6, MYORG, NAALADL2, NACC2, NALCN, NALF1, NAP1L5, NAV1, NCALD, NCAM1, NCAN, NCDN,
NCKAP1, NCKAP5, NCOA1, NDRG2, NDRG4, NDST1, NEBL, NECTIN1, NECTIN3, NEDD4, NEGR1, NELL2, NEO1, NETO1, NETO2, NEU4, NFASC, NFIA, NFIB, NFIX, NIM1K, NIPSNAP2, NLGN1, NLGN2, NLGN3,
NMNAT2, NNAT, NOG, NOVA1, NPDC1, NPR2, NPTXR, NR2E1, NRBP2, NRCAM, NRG1, NRSN1, NRXN1, NRXN2, NRXN3, NSG1, NSG2, NSMF, NT5C3A, NTM, NTN1, NTN4, NTRK2, NTRK3, OLFM1,
OMG, OPCML, OPRL1, P4HTM, PALM, PANK1, PAPSS1, PAQR8, PARD3, PARM1, PBX1, PCBP4, PCDH1, PCDH10, PCDH15, PCDH17, PCDH20, PCDH7, PCDH9, PCDHA2, PCDHA6, PCDHGA11, PCDHGA4, PCDHGB1, PCDHGC3,
PCLO, PCSK1N, PCSK2, PCSK6, PDE3A, PDE4D, PDE7B, PDGFRA, PDPN, PDXP, PDZD2, PFKM, PFKP, PGP, PHF6, PHLDB2, PHLPP1, PHPT1, PHYHIPL, PIANP, PIGT, PIK3IP1, PIP4P2, PITPNM2, PJA2,
PKMYT1, PKNOX2, PLAAT1, PLAAT3, PLEKHA6, PLEKHB1, PLEKHG1, PLLP, PLPP3, PLPP4, PLPPR4, PLXNA2, PLXNA3, PLXNB1, PLXNB3, PNMA8A, PNMA8B, PODXL2, POU3F2, POU3F3, PPDPF, PPFIA2, PPFIBP1, PPP1R16B, PPP2R2C,
PPP2R3A, PPP4R4, PRAF2, PRC1, PREPL, PRICKLE2, PRKCQ, PRKCZ, PRKD1, PRKG2, PRNP, PRRT4, PRRX1, PRUNE2, PRXL2A, PSD3, PSIP1, PTCH1, PTK2, PTN, PTOV1, PTPDC1, PTPN4, PTPN5, PTPRD,
PTPRN, PTPRN2, PTPRS, PTPRT, PVALB, PXDN, PYGO1, QPCT, RAB23, RAB33B, RAB6A, RALYL, RAMP1, RAP1GAP, RASGRF1, RBBP9, RBFOX2, RBP4, RCAN2, RCN1, REEP1, RERG, RFTN2, RFX3, RGCC,
RGMA, RGS7, RGS7BP, RHOBTB3, RIC3, RIMKLA, RIMKLB, RIMS2, RIMS3, RIT2, RNF144A, RNF157, RNF32, RNFT2, RO60, ROBO1, RORB, RPE65, RPH3A, RPRM, RPS6KA6, RRAGD, RTN1, RTN3, RUFY2,
RUNDC3A, RUSC2, RYK, S100A1, S100A13, S100A16, S100B, SACS, SALL2, SAMD14, SAMD4A, SASH1, SATB1, SCAMP5, SCCPDH, SCG3, SCN3A, SCN3B, SCN8A, SCRG1, SDC2, SDC3, SEC23A, SEMA5B, SEMA6A,
SEMA6D, SEPTIN3, SEPTIN8, SERINC2, SERINC5, SERPINE2, SERTAD4, SESN3, SESTD1, SETBP1, SETD7, SEZ6, SEZ6L, SFRP1, SGIP1, SGO2, SH3BP4, SH3GL2, SH3RF1, SH3RF3, SHC2, SHC3, SHC4, SHISA4, SHISA7,
SHISA8, SHISA9, SHROOM2, SLAIN1, SLC1A1, SLC1A2, SLC1A3, SLC1A4, SLC22A17, SLC22A23, SLC25A12, SLC25A23, SLC29A4, SLC2A13, SLC35F1, SLC38A3, SLC44A1, SLC4A10, SLC4A4, SLC4A8, SLC5A7, SLC6A1, SLC6A11, SLC6A8, SLC6A9,
SLC9A6, SLITRK1, SLITRK3, SLITRK5, SMC1B, SMOC1, SMPD1, SNAP91, SNRPN, SNX22, SNX25, SORBS2, SORBS3, SORCS1, SOX10, SOX11, SOX12, SOX21, SOX3, SOX5, SOX6, SOX8, SPARCL1, SPATS2L, SPOCK2,
SPON1, SPRED3, SPRN, SPRY2, SRGAP3, SSTR1, ST7, ST8SIA1, STAM, STARD13, STAU2, STEAP2, STIM2, STOX2, STRBP, STX1B, STXBP1, SULF1, SULF2, SUSD4, SUSD5, SV2A, SVIP, SYBU, SYDE1,
SYN1, SYN2, SYNE1, SYP, SYT11, SYT16, SYTL5, TACC2, TAF9B, TAFA1, TAFA5, TANC1, TBC1D12, TCAF1, TCEAL5, TCTN2, TEAD1, TECR, TENM2, TENM3, TET1, TEX15, TFG, TGFA, THAP12,
THRA, THSD4, TIMP4, TLCD3A, TM7SF3, TMEFF2, TMEM100, TMEM106B, TMEM121, TMEM132B, TMEM132E, TMEM163, TMEM178B, TMEM179, TMEM223, TMEM229A, TMEM255A, TMEM263, TMEM271, TMEM35A, TMEM59L, TMEM62, TMEM63B, TMEM9, TMOD2,
TMPO, TMPRSS6, TMX2, TNFRSF19, TNIK, TNKS, TOM1L2, TOP2B, TP53BP1, TPM1, TPRKB, TRIL, TRIM24, TRIM37, TRIM46, TRIM62, TRIM9, TRPC1, TSC22D1, TSPAN12, TSPAN3, TSPAN7, TST, TTC3, TTYH1,
TUB, TUBA1A, TUBB4B, TWSG1, TXNDC16, TYRO3, UBE2O, UBE2QL1, UGGT2, UNC13C, UNC5A, UNC5C, UNC79, UNC80, USP13, USP49, USP53, VAMP2, VCAN, VEGFA, VLDLR, VPS26B, VWA2, VWC2, VXN,
WASF3, WNT7A, WSCD1, XPR1, XYLT1, ZBTB20, ZBTB38, ZCCHC18, ZCCHC24, ZDHHC17, ZDHHC2, ZDHHC22, ZDHHC8, ZEB1, ZFP2, ZFYVE9, ZKSCAN1, ZKSCAN2, ZMAT3, ZNF219, ZNF251, ZNF287, ZNF354C, ZNF462, ZNF488,
ZNF512B, ZNF536, ZNF575, ZNF664, ZNF704, ZNF827, ZSWIM5

Gene set: GSE210580_0_v_1_rag2_mouse
opc control pair cerebral cortex rag2 sex male vs microglia ko pair cerebral cortex rag2 / sex female (RummaGEO, )
Study: GSE210580
Link: https://rummageo.com/term-search?q=GSE210580
